Gene set: denatonium benzoate-5061
Species: Homo sapiens
Database: Enrichr library Old CMAP
Set type: genes differentially expressed after treatment with a drug or compound
Resource: http://www.broadinstitute.org/cmap/

Up-regulated or higher (100):
ABCC6 ACOXL AFDN ARTN ATF5 ATP6V0A2 C11orf16 CA9 CADM3 CASP5 CDH4 CDH6 CHRNG CLTA CLTB CLUHP3 CNGB3 CNKSR2 CNNM4 COMT CORO2B CSHL1 CTC1 CUBN CWH43
DDO DGCR8 EFNB3 EGR2 ERG FAM53B FRMD4B GAL GFER GNA15 GRIP2 H2BC13 H4C6 HIVEP3 HLCS HOXA3 HOXD13 HTR1D IFNA7 IGHD IL36RN KCNF1 KDM4B KIF25-AS1 KLHL25
LDHC LINC00260 LINC00597 LRRC17 LSS MAPT MTCP1 MZF1 NPIPB15 OAZ3 ONECUT2 OVOL2 PFKFB2 PLEKHS1 PLXNC1 PMP2 POM121 PRKDC PRUNE2 PTGDS R3HDM1 RAB11FIP3 RAB40A RAE1 RCHY1
RGS12 SCN11A SCN2B SEMA3B SIGLEC8 SIRT5 SLC11A1 SLC5A2 SSTR4 SYMPK TAAR3P THEMIS2 TMEM176A TMOD1 TMPRSS4 TNFRSF17 TNPO2 TPSD1 TRPM1 TSSK2 UGT2B17 VWA5A WHRN WNK1 ZC3H7B

Down-regulated or lower (100):
- ABCA11P (ATP binding cassette subfamily A member 11, pseudogene)
- ABCA3 (ATP binding cassette subfamily A member 3)
- AFAP1 (actin filament associated protein 1)
- ARHGAP24 (Rho GTPase activating protein 24)
- BBS7 (Bardet-Biedl syndrome 7)
- BCAS3 (BCAS3 microtubule associated cell migration factor)
- C14orf93 (chromosome 14 open reading frame 93)
- CA11 (carbonic anhydrase 11 (inactive))
- CBX7 (chromobox 7)
- CCDC85C (coiled-coil domain containing 85C)
- CD82 (CD82 molecule)
- CENPO (centromere protein O)
- CEP112 (centrosomal protein 112)
- CHMP6 (charged multivesicular body protein 6)
- CLIC3 (CLIC family member 3)
- CNN1 (calponin 1)
- CNTLN (centlein)
- CORO1A (coronin 1A)
- CPAP (centrosome assembly and centriole elongation protein)
- CPNE7 (copine 7)
- CTSF (cathepsin F)
- CXCL2 (C-X-C motif chemokine ligand 2)
- DKFZP547G183
- EDIL3 (EGF like and discoidin domains 3)
- ELOVL4 (ELOVL fatty acid elongase 4)
- EPHA4 (EPH receptor A4)
- ETS1 (ETS proto-oncogene 1, transcription factor)
- FAT4 (FAT atypical cadherin 4)
- FRS3 (fibroblast growth factor receptor substrate 3)
- FSTL3 (follistatin like 3)
- GDAP1 (ganglioside induced differentiation associated protein 1)
- GLS2 (glutaminase 2)
- GPC3 (glypican 3)
- H3C3 (H3 clustered histone 3)
- HDAC9 (histone deacetylase 9)
- HNRNPA3P1 (heterogeneous nuclear ribonucleoprotein A3 pseudogene 1)
- HOXA1 (homeobox A1)
- IL6 (interleukin 6)
- ITPKC (inositol-trisphosphate 3-kinase C)
- KIF3A (kinesin family member 3A)
- LATS1 (large tumor suppressor kinase 1)
- LMO7 (LIM domain 7)
- LOC100287025
- LOC729806
- MAPK12 (mitogen-activated protein kinase 12)
- MAST3 (microtubule associated serine/threonine kinase 3)
- MBTPS2 (membrane bound transcription factor peptidase, site 2)
- METRN (meteorin, glial cell differentiation regulator)
- METTL16 (methyltransferase 16, RNA N6-adenosine)
- MFGE8 (milk fat globule EGF and factor V/VIII domain containing)
- MFSD6 (major facilitator superfamily domain containing 6)
- MLYCD (malonyl-CoA decarboxylase)
- MOB3B (MOB kinase activator 3B)
- MPI (mannose phosphate isomerase)
- MRM1 (mitochondrial rRNA methyltransferase 1)
- MYL5 (myosin light chain 5)
- NFKBIL1 (NFKB inhibitor like 1)
- NOTCH1 (notch receptor 1)
- NPM3 (nucleophosmin/nucleoplasmin 3)
- OSBP2 (oxysterol binding protein 2)
- PAK3 (p21 (RAC1) activated kinase 3)
- PCDHGB5 (protocadherin gamma subfamily B, 5)
- PDZK1 (PDZ domain containing 1)
- PER3 (period circadian regulator 3)
- PEX26 (peroxisomal biogenesis factor 26)
- PHEX (phosphate regulating endopeptidase X-linked)
- PLEKHA6 (pleckstrin homology domain containing A6)
- POLH (DNA polymerase eta)
- POMT2 (protein O-mannosyltransferase 2)
- PPP2R3B (protein phosphatase 2 regulatory subunit B''beta)
- QSER1 (glutamine and serine rich 1)
- RAC3 (Rac family small GTPase 3)
- RELB (RELB proto-oncogene, NF-kB subunit)
- RGS17 (regulator of G protein signaling 17)
- RNF31 (ring finger protein 31)
- ROBO3 (roundabout guidance receptor 3)
- ROGDI (rogdi atypical leucine zipper)
- RPL23AP32 (ribosomal protein L23a pseudogene 32)
- SCAMP5 (secretory carrier membrane protein 5)
- SLC35F6 (solute carrier family 35 member F6)
- SLC39A1 (solute carrier family 39 member 1)
- SMPDL3B (sphingomyelin phosphodiesterase acid like 3B)
- SPEG (striated muscle enriched protein kinase)
- SPSB1 (splA/ryanodine receptor domain and SOCS box containing 1)
- SREBF1 (sterol regulatory element binding transcription factor 1)
- STEEP1 (STING1 ER exit protein 1)
- SUV39H2 (SUV39H2 histone lysine methyltransferase)
- TAF13 (TATA-box binding protein associated factor 13)
- TESK1 (testis associated actin remodelling kinase 1)
- THOP1 (thimet oligopeptidase 1)
- TICAM1 (TIR domain containing adaptor molecule 1)
- TIMM17B (translocase of inner mitochondrial membrane 17B)
- TOM1 (target of myb1 membrane trafficking protein)
- TRABD (TraB domain containing)
- TRAF2 (TNF receptor associated factor 2)
- TRIM25 (tripartite motif containing 25)
- USP5 (ubiquitin specific peptidase 5)
- WNT10B (Wnt family member 10B)
- ZNF254 (zinc finger protein 254)
- ZNF415 (zinc finger protein 415)
